# Fingolimod (hydrochloride)_Panc 03.27

Organism: Homo sapiens
Source: Harmonizome dataset Tahoe Therapeutics Tahoe 100M Perturbation Atlas
Set type: drug perturbation
Association: gene-drug perturbation associations by differential expression of gene following drug perturbation
Measurement: gene expression by RNA-seq

Fingolimod (hydrochloride) perturbation in Panc 03.27 cell line (Tahoe Therapeutics)

Increased expression (100):
- LMO7 (LIM domain 7)
- VEGFA (vascular endothelial growth factor A)
- TSC22D2 (TSC22 domain family member 2)
- HMGA1 (high mobility group AT-hook 1)
- NDRG1 (N-myc downstream regulated 1)
- RPS6 (ribosomal protein S6)
- IGF2BP2 (insulin like growth factor 2 mRNA binding protein 2)
- C3 (complement C3)
- LY6E (lymphocyte antigen 6 family member E)
- HERC4 (HECT and RLD domain containing E3 ubiquitin protein ligase 4)
- FNDC3B (fibronectin type III domain containing 3B)
- RICTOR (RPTOR independent companion of MTOR complex 2)
- OXSR1 (oxidative stress responsive kinase 1)
- CCNL1 (cyclin L1)
- RIMKLB (ribosomal modification protein rimK like family member B)
- KDM2A (lysine demethylase 2A)
- UGCG (UDP-glucose ceramide glucosyltransferase)
- ZSWIM6 (zinc finger SWIM-type containing 6)
- POTEF (POTE ankyrin domain family member F)
- DDIT4 (DNA damage inducible transcript 4)
- RPS2 (ribosomal protein S2)
- GOLGA4 (golgin A4)
- KRT19 (keratin 19)
- SMOC1 (SPARC related modular calcium binding 1)
- FUT8 (fucosyltransferase 8)
- UBE2H (ubiquitin conjugating enzyme E2 H)
- LAMA4 (laminin subunit alpha 4)
- PICALM (phosphatidylinositol binding clathrin assembly protein)
- MYO1E (myosin IE)
- DSPP (dentin sialophosphoprotein)
- FN1 (fibronectin 1)
- YBX3 (Y-box binding protein 3)
- EFHD2 (EF-hand domain family member D2)
- EPS8 (EGFR pathway substrate 8, signaling adaptor)
- PARD3 (par-3 family cell polarity regulator)
- NPEPPS (aminopeptidase puromycin sensitive)
- FTH1 (ferritin heavy chain 1)
- MAP4K4 (mitogen-activated protein kinase kinase kinase kinase 4)
- PPDPF (pancreatic progenitor cell differentiation and proliferation factor)
- SERPINB1 (serpin family B member 1)
- SVIL (supervillin)
- ERRFI1 (ERBB receptor feedback inhibitor 1)
- JMJD1C (jumonji domain containing 1C)
- CD55 (CD55 molecule (Cromer blood group))
- KMT2E (lysine methyltransferase 2E (inactive))
- MAML2 (mastermind like transcriptional coactivator 2)
- F3 (coagulation factor III, tissue factor)
- PTPN12 (protein tyrosine phosphatase non-receptor type 12)
- RIOK3 (RIO kinase 3)
- PABPC1 (poly(A) binding protein cytoplasmic 1)
- ERO1A (endoplasmic reticulum oxidoreductase 1 alpha)
- RCOR1 (REST corepressor 1)
- YWHAZ (tyrosine 3-monooxygenase/tryptophan 5-monooxygenase activation protein zeta)
- AFF1 (ALF transcription elongation factor 1)
- MACF1 (microtubule actin crosslinking factor 1)
- CLIP4 (CAP-Gly domain containing linker protein family member 4)
- TBL1XR1 (TBL1X/Y related 1)
- GPBP1 (GC-rich promoter binding protein 1)
- CASK (calcium/calmodulin dependent serine protein kinase)
- SPTBN1 (spectrin beta, non-erythrocytic 1)
- PPARD (peroxisome proliferator activated receptor delta)
- TRIO (trio Rho guanine nucleotide exchange factor)
- P4HA1 (prolyl 4-hydroxylase subunit alpha 1)
- HNRNPU (heterogeneous nuclear ribonucleoprotein U)
- JUP (junction plakoglobin)
- ANXA1 (annexin A1)
- AKAP12 (A-kinase anchoring protein 12)
- IGFBP3 (insulin like growth factor binding protein 3)
- NAMPT (nicotinamide phosphoribosyltransferase)
- HIVEP2 (HIVEP zinc finger 2)
- ITCH (itchy E3 ubiquitin protein ligase)
- FXR1 (FMR1 autosomal homolog 1)
- B4GALT5 (beta-1,4-galactosyltransferase 5)
- RAB6A (RAB6A, member RAS oncogene family)
- MUC4 (mucin 4, cell surface associated)
- ZNF292 (zinc finger protein 292)
- BAZ2A (bromodomain adjacent to zinc finger domain 2A)
- RBPJ (recombination signal binding protein for immunoglobulin kappa J region)
- SETD5 (SET domain containing 5)
- PTPRJ (protein tyrosine phosphatase receptor type J)
- DYRK1A (dual specificity tyrosine phosphorylation regulated kinase 1A)
- LGALS3 (galectin 3)
- TMOD3 (tropomodulin 3)
- AKAP13 (A-kinase anchoring protein 13)
- PITPNC1 (phosphatidylinositol transfer protein cytoplasmic 1)
- RAB10 (RAB10, member RAS oncogene family)
- PRPF40A (pre-mRNA processing factor 40A)
- RLF (RLF zinc finger)
- PLEKHA5 (pleckstrin homology domain containing A5)
- DLG1 (discs large MAGUK scaffold protein 1)
- BRD2 (bromodomain containing 2)
- FAM3C (FAM3 metabolism regulating signaling molecule C)
- SLMAP (sarcolemma associated protein)
- LUC7L3 (LUC7 like 3 pre-mRNA splicing factor)
- ARHGEF3 (Rho guanine nucleotide exchange factor 3)
- FBXO11 (F-box protein 11)
- BCAR3 (BCAR3 adaptor protein, NSP family member)
- ESYT2 (extended synaptotagmin 2)
- GOLT1B (golgi transport 1B)
- ENO2 (enolase 2)

Decreased expression (100):
- AHNAK (AHNAK nucleoprotein)
- UBC (ubiquitin C)
- HSP90AB1 (heat shock protein 90 alpha family class B member 1)
- GAPDH (glyceraldehyde-3-phosphate dehydrogenase)
- RPS27A (ribosomal protein S27a)
- LAMB3 (laminin subunit beta 3)
- HSPA5 (heat shock protein family A (Hsp70) member 5)
- TPT1 (tumor protein, translationally-controlled 1)
- KRT8 (keratin 8)
- KRT7 (keratin 7)
- EMP1 (epithelial membrane protein 1)
- PARP14 (poly(ADP-ribose) polymerase family member 14)
- TMSB10 (thymosin beta 10)
- HLA-E (major histocompatibility complex, class I, E)
- CANX (calnexin)
- RPL23 (ribosomal protein L23)
- PCLO (piccolo presynaptic cytomatrix protein)
- EEF2 (eukaryotic translation elongation factor 2)
- THBS1 (thrombospondin 1)
- HSP90AA1 (heat shock protein 90 alpha family class A member 1)
- JUN (Jun proto-oncogene, AP-1 transcription factor subunit)
- TPM4 (tropomyosin 4)
- RPS24 (ribosomal protein S24)
- CTNND1 (catenin delta 1)
- KRT17 (keratin 17)
- RPS3 (ribosomal protein S3)
- VCL (vinculin)
- EGR1 (early growth response 1)
- ARL6IP1 (ARL6 interacting reticulophagy regulator 1)
- DEK (DEK proto-oncogene)
- ACTN4 (actinin alpha 4)
- HNRNPH1 (heterogeneous nuclear ribonucleoprotein H1)
- CTNNA1 (catenin alpha 1)
- PLSCR1 (phospholipid scramblase 1)
- LDHA (lactate dehydrogenase A)
- RPS8 (ribosomal protein S8)
- HLA-B (major histocompatibility complex, class I, B)
- SDC4 (syndecan 4)
- AMOTL2 (angiomotin like 2)
- HLA-C (major histocompatibility complex, class I, C)
- EIF4A2 (eukaryotic translation initiation factor 4A2)
- SLC25A36 (solute carrier family 25 member 36)
- CD44 (CD44 molecule (IN blood group))
- MYL12A (myosin light chain 12A)
- RPL30 (ribosomal protein L30)
- RACK1 (receptor for activated C kinase 1)
- ETV6 (ETS variant transcription factor 6)
- APLP2 (amyloid beta precursor like protein 2)
- CEP95 (centrosomal protein 95)
- RPS12 (ribosomal protein S12)
- TM4SF1 (transmembrane 4 L six family member 1)
- PLAT (plasminogen activator, tissue type)
- MYL6 (myosin light chain 6)
- ETS1 (ETS proto-oncogene 1, transcription factor)
- PCBP2 (poly(rC) binding protein 2)
- RPLP1 (ribosomal protein lateral stalk subunit P1)
- VIM (vimentin)
- MYH9 (myosin heavy chain 9)
- ENO1 (enolase 1)
- ACTG1 (actin gamma 1)
- TOP2A (DNA topoisomerase II alpha)
- NUP214 (nucleoporin 214)
- FNIP1 (folliculin interacting protein 1)
- ARB2A (ARB2 cotranscriptional regulator A)
- DYNC1H1 (dynein cytoplasmic 1 heavy chain 1)
- SMC4 (structural maintenance of chromosomes 4)
- RPL9 (ribosomal protein L9)
- TMSB4X (thymosin beta 4 X-linked)
- NPM1 (nucleophosmin 1)
- EXOC6B (exocyst complex component 6B)
- CDK12 (cyclin dependent kinase 12)
- RBM25 (RNA binding motif protein 25)
- RAD21 (RAD21 cohesin complex component)
- SENP5 (SUMO specific peptidase 5)
- ANXA2 (annexin A2)
- INHBA (inhibin subunit beta A)
- HECTD1 (HECT domain E3 ubiquitin protein ligase 1)
- CALR (calreticulin)
- ATP1B1 (ATPase Na+/K+ transporting subunit beta 1)
- MCL1 (MCL1 apoptosis regulator, BCL2 family member)
- ITGBL1 (integrin subunit beta like 1)
- NCOA7 (nuclear receptor coactivator 7)
- DDX5 (DEAD-box helicase 5)
- ATAD2 (ATPase family AAA domain containing 2)
- HNRNPA2B1 (heterogeneous nuclear ribonucleoprotein A2/B1)
- CALU (calumenin)
- TRAPPC9 (trafficking protein particle complex subunit 9)
- KDM3A (lysine demethylase 3A)
- CAP1 (cyclase associated actin cytoskeleton regulatory protein 1)
- RPL4 (ribosomal protein L4)
- RALGAPA1 (Ral GTPase activating protein catalytic subunit alpha 1)
- RPL34 (ribosomal protein L34)
- UBASH3B (ubiquitin associated and SH3 domain containing B)
- BPTF (bromodomain PHD finger transcription factor)
- FLNA (filamin A)
- LOC112694756 (uncharaterized LOC112694756)
- GPRC5A (G protein-coupled receptor class C group 5 member A)
- SMYD3 (SET and MYND domain containing 3)
- SCD (stearoyl-CoA desaturase)
- PRELID2 (PRELI domain containing 2)
